# ST6GAL1

Organism: Homo sapiens
Source: CM4AI KOLF21J CRISPRi Gene Perturbation Atlas, Harmonizome

Up-regulated genes (260):
ZEB2, TTC9B, SPDEF, GRAMD2A, CLCF1, TMEM225B, BTBD2, SLC22A1, FOXP2, KEL, PDE4D, SMTNL1, GP1BA, TMT1B, ICAM4, GP5, DDX4, STOML3, VSIG10, RAG2, ADCY4, HSPA12B, FOXF2, CCDC194, TLR1,
IL32, EPO, KRTAP13-4, AVIL, BARX1, CEACAM20, DYNLT2B, GDPD4, ARHGEF15, KDM3A, MYH13, GK3, EVPL, IZUMO3, KLHL6, RTKN, ZNF726, UROC1, ZNF544, RASD1, GGTA1, VCX, UNC93A, ABCA13, CALR3,
NR1I2, PTX3, DMRTC1B, NTRK2, IFI35, HES3, PRR36, HES7, TSPAN16, DNMBP, C8orf74, CORO6, SLCO2A1, WNT4, MTRR, CATIP, CCK, GDPD3, TLE6, ART1, LIME1, ULBP3, C4orf50, FAM187B, DMC1,
NPB, DHRSX, ENTREP1, CXCR4, SPOCK2, GUSB, ARL17A, FBXO32, IL1R1, ZNF254, C1orf105, LRRN2, CCR9, PBOV1, UGT2A1, CRTC2, ARHGAP20, WDR93, ASXL3, RSPO3, UBA7, CHRND, FIMP1, SPEGNB, ADIRF,
SLC25A1, P2RY11, PAX5, RSAD2, RUFY4, CLCNKB, PGBD4, LY6H, P2RX3, TRPC5OS, EMP1, CRIP1, LMNTD1, TXLNG, REP15, RNF222, PGLYRP1, KCNE1, RHCG, PCDHB11, DENND1B, STAT5A, CT55, JPH2, C22orf15,
CYP27B1, GALNT5, GOLGA8R, TREX2, TCP11X2, OR4D1, SPDYE6, ZCCHC12, PNLDC1, BAHCC1, C1QTNF3, SIPA1L3, C17orf113, PRR19, CEND1, YIPF7, ENTPD5, LMOD3, LURAP1L, VIM, PTTG1, CD86, COX8C, DDX43, CD84,
TSPAN10, PI4K2A, DDX1, LOXL4, IL1A, HEPN1, SCN7A, OASL, RAB11FIP5, MATN2, PDK4, MS4A13, AGBL1, ELF4, NPIPA6, LY86, EPHX3, NECTIN4, TAF9B, MS4A12, TLR8, OPTC, LCN2, PITX3, NCMAP,
OR51I2, MYH3, NKIRAS1, PRSS33, DCST2, ZMYND15, EPHB2, EGR2, KIDINS220, GJD2, FAM228A, C2orf80, GSTT2, VEPH1, OR8D4, FGF16, DUXB, TEKTIP1, SLC22A24, BTNL8, TIPRL, STRIT1, CAPS, HRH1, NT5C1B,
ALDH3B1, PON1, DMD, APOA1, PNLIPRP2, RTBDN, KITLG, TRPV1, RNF17, TTLL10, SLC7A4, DCAF8, CCDC187, ACTA1, PLEKHA5, CFAP99, CHST5, PTGER3, TMEM79, SERPINB9, C1orf21, MOGAT3, OR5B12, SPDYC, EFNB1,
KLHL1, CLDN12, SMCO2, ZBTB16, LDHC, OR56B2, PCDHGA2, C9, SHD, TNFRSF18, SCN3B, NOX3, MAPK13, C11orf52, ANKS3, CSTA, LIN28B, MLC1, GOLGA6L4, C2orf81, GABRR3, GTF3C1, PSD2, DEFB134, DKK2,
DIO1, ZBED8L, CCDC83, BCO2, NOBOX, PNMA5, NOTCH2NLB, RASA4, TRIM15, TEX13C
